Gene set: Esmolol (hydrochloride)_A498
Species: Homo sapiens
Database: Harmonizome dataset Tahoe Therapeutics Tahoe 100M Perturbation Atlas
Description: Esmolol (hydrochloride) perturbation in A498 cell line (Tahoe Therapeutics)
Set type: drug perturbation
Association: gene-drug perturbation associations by differential expression of gene following drug perturbation
Measurement: gene expression by RNA-seq

Increased expression (100):
- CSF1 (colony stimulating factor 1)
- MYH9 (myosin heavy chain 9)
- SERPINE1 (serpin family E member 1)
- FTH1 (ferritin heavy chain 1)
- PABPC1 (poly(A) binding protein cytoplasmic 1)
- YWHAQ (tyrosine 3-monooxygenase/tryptophan 5-monooxygenase activation protein theta)
- APP (amyloid beta precursor protein)
- MSN (moesin)
- SPARC (secreted protein acidic and cysteine rich)
- POTEF (POTE ankyrin domain family member F)
- NRP2 (neuropilin 2)
- SMAD3 (SMAD family member 3)
- ICAM1 (intercellular adhesion molecule 1)
- VCAM1 (vascular cell adhesion molecule 1)
- TGFBI (transforming growth factor beta induced)
- ASPH (aspartate beta-hydroxylase)
- STOM (stomatin)
- EEF2 (eukaryotic translation elongation factor 2)
- PTBP3 (polypyrimidine tract binding protein 3)
- G0S2 (G0/G1 switch 2)
- DENND2B (DENN domain containing 2B)
- FLNA (filamin A)
- GLS2 (glutaminase 2)
- ZFP36L1 (ZFP36 like 1 zinc finger CCCH-type)
- DDIT4 (DNA damage inducible transcript 4)
- TOP2A (DNA topoisomerase II alpha)
- SRPK2 (SRSF protein kinase 2)
- NFKBIA (NFKB inhibitor alpha)
- P4HB (prolyl 4-hydroxylase subunit beta)
- GLIS3 (GLIS family zinc finger 3)
- RPL3 (ribosomal protein L3)
- PTPRJ (protein tyrosine phosphatase receptor type J)
- LRRFIP2 (LRR binding FLII interacting protein 2)
- WDR43 (WD repeat domain 43)
- RPS2 (ribosomal protein S2)
- DNAJB6 (DnaJ heat shock protein family (Hsp40) member B6)
- WAC (WW domain containing adaptor with coiled-coil)
- PBX1 (PBX homeobox 1)
- ANKRD33B (ankyrin repeat domain 33B)
- FNDC3B (fibronectin type III domain containing 3B)
- CALU (calumenin)
- ACTN4 (actinin alpha 4)
- UGCG (UDP-glucose ceramide glucosyltransferase)
- TGFB2 (transforming growth factor beta 2)
- FAT1 (FAT atypical cadherin 1)
- ANKRD11 (ankyrin repeat domain 11)
- PTK2 (protein tyrosine kinase 2)
- KMT2C (lysine methyltransferase 2C)
- COL4A1 (collagen type IV alpha 1 chain)
- YWHAG (tyrosine 3-monooxygenase/tryptophan 5-monooxygenase activation protein gamma)
- BAZ1B (bromodomain adjacent to zinc finger domain 1B)
- ADAM17 (ADAM metallopeptidase domain 17)
- ANKRD17 (ankyrin repeat domain 17)
- GOLPH3 (golgi phosphoprotein 3)
- BHLHE40 (basic helix-loop-helix family member e40)
- AP2B1 (adaptor related protein complex 2 subunit beta 1)
- KIRREL1 (kirre like nephrin family adhesion molecule 1)
- KDM6A (lysine demethylase 6A)
- LENG8 (leukocyte receptor cluster member 8)
- ADAM10 (ADAM metallopeptidase domain 10)
- SPTBN1 (spectrin beta, non-erythrocytic 1)
- GPRC5A (G protein-coupled receptor class C group 5 member A)
- DYRK1A (dual specificity tyrosine phosphorylation regulated kinase 1A)
- PFN1 (profilin 1)
- HNRNPDL (heterogeneous nuclear ribonucleoprotein D like)
- ELF3 (E74 like ETS transcription factor 3)
- CNOT1 (CCR4-NOT transcription complex subunit 1)
- UBE2G1 (ubiquitin conjugating enzyme E2 G1)
- QKI (QKI, KH domain containing RNA binding)
- EML4 (EMAP like 4)
- LAMC1 (laminin subunit gamma 1)
- KHDC4 (KH domain containing 4, pre-mRNA splicing factor)
- MSH6 (mutS homolog 6)
- ITGAV (integrin subunit alpha V)
- DHX9 (DExH-box helicase 9)
- SREK1 (splicing regulatory glutamic acid and lysine rich protein 1)
- BAZ2A (bromodomain adjacent to zinc finger domain 2A)
- MARCHF6 (membrane associated ring-CH-type finger 6)
- PTPN12 (protein tyrosine phosphatase non-receptor type 12)
- SKAP2 (src kinase associated phosphoprotein 2)
- GDF15 (growth differentiation factor 15)
- KMT2E (lysine methyltransferase 2E (inactive))
- DNM2 (dynamin 2)
- LUC7L2 (LUC7 like 2, pre-mRNA splicing factor)
- RBM39 (RNA binding motif protein 39)
- ARRDC3 (arrestin domain containing 3)
- APLP2 (amyloid beta precursor like protein 2)
- SP3 (Sp3 transcription factor)
- ADAM9 (ADAM metallopeptidase domain 9)
- USP3 (ubiquitin specific peptidase 3)
- RTN4 (reticulon 4)
- POLR2B (RNA polymerase II subunit B)
- IRS2 (insulin receptor substrate 2)
- ARHGAP26 (Rho GTPase activating protein 26)
- DHX15 (DEAH-box helicase 15)
- CCNL1 (cyclin L1)
- HELZ (helicase with zinc finger)
- TBL1XR1 (TBL1X/Y related 1)
- NCKAP1 (NCK associated protein 1)
- RNF145 (ring finger protein 145)

Decreased expression (100):
- IGFBP3 (insulin like growth factor binding protein 3)
- VIM (vimentin)
- HSPA5 (heat shock protein family A (Hsp70) member 5)
- FRMD4A (FERM domain containing 4A)
- HSP90B1 (heat shock protein 90 beta family member 1)
- TMSB10 (thymosin beta 10)
- FTL (ferritin light chain)
- TFPI2 (tissue factor pathway inhibitor 2)
- TPT1 (tumor protein, translationally-controlled 1)
- GAPDH (glyceraldehyde-3-phosphate dehydrogenase)
- PLIN2 (perilipin 2)
- RAI14 (retinoic acid induced 14)
- EXT1 (exostosin glycosyltransferase 1)
- AHNAK (AHNAK nucleoprotein)
- DCBLD2 (discoidin, CUB and LCCL domain containing 2)
- RND3 (Rho family GTPase 3)
- RPL34 (ribosomal protein L34)
- RPL35A (ribosomal protein L35a)
- ZSWIM6 (zinc finger SWIM-type containing 6)
- RPS24 (ribosomal protein S24)
- SP100 (SP100 nuclear body protein)
- RPS8 (ribosomal protein S8)
- PARP14 (poly(ADP-ribose) polymerase family member 14)
- RPLP1 (ribosomal protein lateral stalk subunit P1)
- CANX (calnexin)
- RIGI (RNA sensor RIG-I)
- KCNMA1 (potassium calcium-activated channel subfamily M alpha 1)
- ARL4C (ARF like GTPase 4C)
- NAV2 (neuron navigator 2)
- CALR (calreticulin)
- RPL12 (ribosomal protein L12)
- GOLGB1 (golgin B1)
- VCL (vinculin)
- HM13 (histocompatibility minor 13)
- HLA-E (major histocompatibility complex, class I, E)
- BLZF1 (basic leucine zipper nuclear factor 1)
- SDCBP (syndecan binding protein)
- IFIH1 (interferon induced with helicase C domain 1)
- RPL23 (ribosomal protein L23)
- TKT (transketolase)
- IQGAP1 (IQ motif containing GTPase activating protein 1)
- IFI16 (interferon gamma inducible protein 16)
- FAM107B (family with sequence similarity 107 member B)
- ABL2 (ABL proto-oncogene 2, non-receptor tyrosine kinase)
- S100A10 (S100 calcium binding protein A10)
- EIF1 (eukaryotic translation initiation factor 1)
- ZC3HAV1 (zinc finger CCCH-type containing, antiviral 1)
- HSP90AA1 (heat shock protein 90 alpha family class A member 1)
- IFIT3 (interferon induced protein with tetratricopeptide repeats 3)
- RPS19 (ribosomal protein S19)
- RPL31 (ribosomal protein L31)
- PRRC2C (proline rich coiled-coil 2C)
- CP (ceruloplasmin)
- PPIB (peptidylprolyl isomerase B)
- RRBP1 (ribosome binding protein 1)
- EGFR (epidermal growth factor receptor)
- MX1 (MX dynamin like GTPase 1)
- STAT1 (signal transducer and activator of transcription 1)
- MAP1B (microtubule associated protein 1B)
- MMP7 (matrix metallopeptidase 7)
- INTS6 (integrator complex subunit 6)
- RPL7 (ribosomal protein L7)
- CXCL8 (C-X-C motif chemokine ligand 8)
- HSPH1 (heat shock protein family H (Hsp110) member 1)
- MORF4L2 (mortality factor 4 like 2)
- ANXA2 (annexin A2)
- ARPC2 (actin related protein 2/3 complex subunit 2)
- SPDYA (speedy/RINGO cell cycle regulator family member A)
- GPC6 (glypican 6)
- RPL19 (ribosomal protein L19)
- XAF1 (XIAP associated factor 1)
- RPS27A (ribosomal protein S27a)
- RABGEF1 (RAB guanine nucleotide exchange factor 1)
- YWHAZ (tyrosine 3-monooxygenase/tryptophan 5-monooxygenase activation protein zeta)
- S100A11 (S100 calcium binding protein A11)
- SERPINE2 (serpin family E member 2)
- RPS20 (ribosomal protein S20)
- TFPI (tissue factor pathway inhibitor)
- RPS6 (ribosomal protein S6)
- UBC (ubiquitin C)
- AKR1B1 (aldo-keto reductase family 1 member B)
- TPM4 (tropomyosin 4)
- HSPB1 (heat shock protein family B (small) member 1)
- SETX (senataxin)
- SAMD9 (sterile alpha motif domain containing 9)
- CAVIN1 (caveolae associated protein 1)
- P4HA2 (prolyl 4-hydroxylase subunit alpha 2)
- RPL37A (ribosomal protein L37a)
- S100A6 (S100 calcium binding protein A6)
- RPL38 (ribosomal protein L38)
- PDIA4 (protein disulfide isomerase family A member 4)
- IFI6 (interferon alpha inducible protein 6)
- CUX1 (cut like homeobox 1)
- NDRG1 (N-myc downstream regulated 1)
- RPL26 (ribosomal protein L26)
- ITPR1 (inositol 1,4,5-trisphosphate receptor type 1)
- RAB2A (RAB2A, member RAS oncogene family)
- SSR3 (signal sequence receptor subunit 3)
- ALCAM (activated leukocyte cell adhesion molecule)
- SEC31A (SEC31 homolog A, COPII component)
